LJP005 MCF7 3H-withaferin-a-10
Homo sapiens, Enrichr library LINCS L1000 Chem Pert

Set type: genes differentially expressed after treatment with a drug or compound
Resource: https://clue.io/

Up-regulated or higher (61):
ACOT7 ACSM3 ACTA2 ADO ASNS ATF3 BTG2 C2CD2 CCN1 CCND2 CFH CLU COL9A3 CRISP3 CX3CR1 CXCL2 DDX17 DHRS2 DNAJB1 DSE DUSP1 DUSP2 DUSP5 EGR1 EGR2
EGR3 EIF1 EIF4A1 FAS FOS FOSB FOSL1 GALNT10 GBP1 GLDC HBB HMGA2 HMOX1 HOPX HSD11B1 HSPA6 ID4 IER2 JMJD6 JUN JUNB KRT13 LIMA1 MAFF MAGEA3
MICALL1 MVP NEAT1 NEFH NR4A1 RCAN1 SFRP4 SLAMF7 SLC4A4 XIST ZFP36

Down-regulated or lower (33):
- PIK3C2B (phosphatidylinositol-4-phosphate 3-kinase catalytic subunit type 2 beta)
- MRPL57 (mitochondrial ribosomal protein L57)
- CHN1 (chimerin 1)
- TIMP3 (TIMP metallopeptidase inhibitor 3)
- PTDSS1 (phosphatidylserine synthase 1)
- PLK2 (polo like kinase 2)
- CCL20 (C-C motif chemokine ligand 20)
- CDK2AP1 (cyclin dependent kinase 2 associated protein 1)
- TNS1 (tensin 1)
- ATP1B3 (ATPase Na+/K+ transporting subunit beta 3)
- NPY (neuropeptide Y)
- GTF3A (general transcription factor IIIA)
- PDGFC (platelet derived growth factor C)
- CLIC5 (CLIC family member 5)
- MAFB (MAF bZIP transcription factor B)
- CFB (complement factor B)
- NEBL (nebulette)
- AKR1C3 (aldo-keto reductase family 1 member C3)
- TPSAB1 (tryptase alpha/beta 1)
- CXCL14 (C-X-C motif chemokine ligand 14)
- MTERF3 (mitochondrial transcription termination factor 3)
- ADRB2 (adrenoceptor beta 2)
- GNAS (GNAS complex locus)
- NFKBIA (NFKB inhibitor alpha)
- SNCA (synuclein alpha)
- TGM2 (transglutaminase 2)
- PGM1 (phosphoglucomutase 1)
- RPS11 (ribosomal protein S11)
- GPC3 (glypican 3)
- KCTD12 (potassium channel tetramerization domain containing 12)
- FZD6 (frizzled class receptor 6)
- TYRP1 (tyrosinase related protein 1)
- MLF1 (myeloid leukemia factor 1)
